Gene set: BRD-K45576113
Species: Homo sapiens
Database: Harmonizome dataset LINCS L1000 CMAP Chemical Perturbation Consensus Signatures
Set type: small molecule perturbation
Association: gene-small molecule associations by differential expression of gene following small molecule perturbation
Measurement: gene expression by L1000 assay

Increased expression (194):
RERGL, STS, CYP7B1, ITGAM, ZFX, SOCS6, CCN3, FBXL4, PNPLA4, CYP24A1, ADARB1, LDHB, ZNHIT6, ACADSB, S100PBP, OGFRL1, ZEB2, GALK2, H2AJ, NEK4, OMD, RABGAP1L, COCH, NID2, DET1,
PDGFRL, MLH3, DUSP4, ECM2, ITGBL1, PYROXD1, ARB2A, SPTA1, TBC1D12, TNFAIP8, VPS37C, SHLD2, LPAR1, EVC, MAGI2, GOLGA8A, PAPPA2, CROT, CABYR, ABCC4, MAP3K8, APPL1, CDK8, KCNA5, RELN,
ZFYVE26, ZNF518A, LRRC15, CREBL2, STEAP4, ZNF45, DUT, TBL1X, COL16A1, VEGFC, NR3C2, KYNU, THAP10, RRN3, IQCH, MINPP1, NOTCH2NLA, TNFRSF9, CDC14B, SLC24A1, MSH3, PTEN, DYNLL1, ALOX5AP, RP2,
MMP13, USP22, PIGV, ZBED1, TCEAL4, SATB1, CLK4, KCNAB1, CSF2RB, FZD1, MAP4K3, ZIC4, BMP2K, MARK1, INTS6, COL8A2, PARN, CCNB1IP1, GSPT2, ALMS1, MCM9, NME5, NOX4, SYNE1, APBA2,
HAUS3, SOCS5, ESRP2, GFOD3P, TBC1D5, ULK2, CC2D2B, ATG14, NUDT4, MLLT3, UPF3A, KPNA5, EGOT, TRMT1L, ZNF280D, PPM1B, WIPF1, KHNYN, NCAPD3, BCL2A1, MFHAS1, ARHGEF12, PKD2, VRK1, RPS6KC1,
MEPCE, HOXC10, UPK1A, TTC12, ITM2B, ROBO1, RFPL2, SETD6, AKAP10, HHIPL2, SIM1, AZI2, RPAP2, FHIT, SUPT7L, CD38, EOGT, HOXA1, PIK3R1, CCPG1, TTC27, SKI, EXD2, TOGARAM1, SETD4,
DRC8, SNCA, MPP1, SLC37A4, TRIM29, PLN, PDE10A, PTGDR, MED14, ALG6, RBL2, CCDC186, RCOR3, POMZP3, ZNF710, TUBGCP3, PARG, IL7R, NUP155, AGMAT, OFD1, NEDD4L, CLEC7A, PPP4R1, ZNF292,
DOP1A, ALG13, AGA, SMAD2, ATM, SALL1, PCTP, TCEAL1, GCNT2, CREBBP, CCDC25, BRD3, BICRAL, CTSK, TLR1, SOCS2, NEIL1, FBXO7, BMI1

Decreased expression (294):
CTSD, NRBP1, BAK1, RASL10A, ILK, ILKAP, FOXL2, PRKACA, CRYBA4, SIRT6, AAMP, TRAF4, CLPTM1, GET1, PCDHA3, SYN1, C1QL1, DOC2B, PLD2, CDHR5, GDPD2, SERPINE1, TESK1, CBX4, SIT1,
NOVA2, B4GAT1, GCK, PNMA3, ABCD1, EFNA3, ELK1, PITPNM1, APH1A, MAP1S, MAP3K12, TOLLIP, LY6H, RAB3A, GPC1, CLDN17, OGDH, SIRT2, SLC9A3, JPT1, SUPT6H, IGFBP2, REM1, THRB, SCARB1,
MEG3, ZYX, GPR15, TUBA3D, BCAS4, SAMD4B, FADS3, PLA2G2F, PMVK, RPS6KB2, E2F1, CASR, TUBA8, PML, EPPK1, ARMC7, ISOC2, GFUS, PPP5C, AMH, LGALS4, MLLT1, WDR62, PDE6A, IHH,
BLTP2, SNCB, GRIA1, AAAS, PREP, AGER, PEX16, FASTK, MMP26, RAB5C, TOM1L2, MAST1, ARF5, TNNI3, GRK2, DNAJB5, IL10RB, EMD, FLNA, CDR2L, NBEAL2, EDN1, LMBR1L, GABBR2, MRPL12,
SMARCB1, GFI1, TRIM25, GFOD2, DDX51, R3HDM4, MRPS12, ABCA7, CALM3, TGM5, CDK5, ANXA6, PSMC4, ADAM15, ARHGEF1, PSMD8, NPDC1, TNFAIP1, NTSR2, DDX49, RAC3, SNED1, MLN, OR2C1, TMEM160,
PTMS, NKX3-2, VAV2, MAPK3, ARTN, MXD3, PLXNA3, IL12RB1, MVP, PRORP, RHOG, GALR2, KCNE2, AANAT, PAK4, KLK8, CAPN5, MYBL2, SEMA6B, HMOX2, HTR3B, KLF6, RHOC, PI4KA, CDX1,
LIMK1, ARHGDIA, NAB2, RPS6KA1, DGAT1, EFNB1, UBE2M, ABT1, ST6GALNAC4, ENG, SSBP3, CCNP, AGPAT2, SHC1, PCDHA6, KCNN1, ACADS, PCDH1, APLP1, ADAM5, TRPC4AP, RUNDC3A, STAT3, SLC4A3, RETSAT,
LRRC42, CLCN2, FDXR, AVPR1B, PAX7, TOB1, FUS, CXCR5, FILIP1L, FBXL6, CBX6, PRR36, IMPDH1, DAD1, TNFRSF4, PLEKHJ1, OGFR, LSG1, DISC1, PCYT1A, ATP8B3, MDFI, CLIP3, SDK2, PSMD1,
OTUB2, NOS3, ACE, CAPZB, TAPT1, EDC3, MAPKAP1, MAGOH, HIF3A, ARHGDIG, KDELR1, NDST1, HSD11B2, NDOR1, MICAL3, PLK3, ANGPTL8, MGAT1, UBAP2L, TGFB1, PDCD1, GCNT4, NEUROG3, KLK7, PRRG3,
GNB2, NPM3, GAS8-AS1, ZIM2, DDX25, MAPK8IP1, ACOT7, CBLC, ABCF2, INE1, WLS, TOP6BL, PDAP1, NAGK, ATP6V0D1, CACNB1, HDHD5, FASN, ADRM1, UGT2B17, L1CAM, DRD5, SLC7A4, MOSPD3, PCDHGB6,
PKMYT1, SYNGR2, NINJ1, SLIT1, RNH1, IL22RA1, ERF, EPHB1, AUP1, SLC2A11, CAMK2A, ZFAND3, RNF126, HNF1A, SHANK1, P4HB, TMED9, IL36RN, PRDM12, SSTR4, MMP15, SH3BP2, SPMAP2, SERPINA6, FLOT2,
RAB35, ATP5MC3, ZFP36, PNPLA2, DOT1L, ATP6V0C, CALCRL, PFKFB4, DHX38, ALOXE3, PRKCE, ERC2, RHO, ALX4, GIPC1, TOMM22, DNAJC7, CACNA1F, WNT7A
